Organism: Homo sapiens
Source: Harmonizome dataset Tahoe Therapeutics Tahoe 100M Perturbation Atlas
Set type: drug perturbation
Association: gene-drug perturbation associations by differential expression of gene following drug perturbation
Measurement: gene expression by RNA-seq

Increased expression (100):
COL5A2, COL11A1, ERBB4, CDH6, CADM2, RBMS3, HNRNPA2B1, HSP90AB1, HSP90AA1, UACA, DST, MKI67, TENM3, CANX, PARD3B, HDAC9, TRPS1, ITGB1, TRIO, FOXP2, ADGRL2, SEMA3C, CSMD3, ATP5F1B, DSCAM,
RIMS2, PCDH9, ADGRL3, HSPD1, NFKBIA, SMCHD1, PRKDC, ANK2, APLP2, WNK1, MEIS2, LAMC1, HMGA2, ZC3HAV1, HNRNPC, ERBIN, SHROOM3, RAPGEF2, RBM25, GAPDH, SIK3, SMURF2, ROBO1, CFL2, ZFHX4,
GLS2, N4BP2L2, TJP1, MEF2C, AKAP9, NALF1, BPTF, HS3ST5, PABPC1, TTC28, PDGFC, METAP2, WDR43, IGF2R, NCAM2, SMYD3, PCLO, HUWE1, FUBP1, USP25, SON, WAC, SERTAD2, TTC17, IMMP2L,
NIPBL, NRDC, PSME4, EIF4G2, ZNF608, ZSWIM6, MPP2, BRD2, DNAJA1, EVI5, HCN1, DDX5, RBM33, EXOC6B, NBEA, ITPR2, EIF5AL1, EEF1G, MKLN1, PLEKHG1, CCDC88A, CDH10, SYNE2, DOCK5, MCL1

Decreased expression (100):
- HSPA5 (heat shock protein family A (Hsp70) member 5)
- BACH2 (BACH transcriptional regulator 2)
- GPC3 (glypican 3)
- ARL6IP1 (ARL6 interacting reticulophagy regulator 1)
- PEG10 (paternally expressed 10)
- RFPL4B (ret finger protein like 4B)
- PHIP (PHIP subunit of CUL4-Ring ligase complex)
- KDM3A (lysine demethylase 3A)
- TOP2A (DNA topoisomerase II alpha)
- MAP4 (microtubule associated protein 4)
- STRN3 (striatin 3)
- DYRK1A (dual specificity tyrosine phosphorylation regulated kinase 1A)
- VIM (vimentin)
- RPS8 (ribosomal protein S8)
- MRPS30 (mitochondrial ribosomal protein S30)
- TMSB10 (thymosin beta 10)
- TPT1 (tumor protein, translationally-controlled 1)
- ITGAV (integrin subunit alpha V)
- RPS12 (ribosomal protein S12)
- CTNNA2 (catenin alpha 2)
- AP3B1 (adaptor related protein complex 3 subunit beta 1)
- RPL9 (ribosomal protein L9)
- NTM (neurotrimin)
- RBM20 (RNA binding motif protein 20)
- PPP4R1 (protein phosphatase 4 regulatory subunit 1)
- UBE2B (ubiquitin conjugating enzyme E2 B)
- RPL35A (ribosomal protein L35a)
- THOC2 (THO complex subunit 2)
- WSB1 (WD repeat and SOCS box containing 1)
- VPS54 (VPS54 subunit of GARP complex)
- UPP1 (uridine phosphorylase 1)
- ELF2 (E74 like ETS transcription factor 2)
- RPL31 (ribosomal protein L31)
- RBPJ (recombination signal binding protein for immunoglobulin kappa J region)
- ARHGEF4 (Rho guanine nucleotide exchange factor 4)
- TMEM165 (transmembrane protein 165)
- MARCKS (myristoylated alanine rich protein kinase C substrate)
- DLG1 (discs large MAGUK scaffold protein 1)
- ACSL3 (acyl-CoA synthetase long chain family member 3)
- TXNRD1 (thioredoxin reductase 1)
- SLC5A3 (solute carrier family 5 member 3)
- MRPS6 (mitochondrial ribosomal protein S6)
- SEC22A (SEC22 homolog A, vesicle trafficking protein)
- ARF1 (ARF GTPase 1)
- SCN9A (sodium voltage-gated channel alpha subunit 9)
- CTNNA3 (catenin alpha 3)
- ANKRD33B (ankyrin repeat domain 33B)
- TPX2 (TPX2 microtubule nucleation factor)
- RPS6 (ribosomal protein S6)
- HP1BP3 (heterochromatin protein 1 binding protein 3)
- RPS16 (ribosomal protein S16)
- EAPP (E2F associated phosphoprotein)
- CXADR (CXADR cell adhesion molecule)
- CECR2 (CECR2 histone acetyl-lysine reader)
- SLC30A8 (solute carrier family 30 member 8)
- PGAP1 (post-GPI attachment to proteins inositol deacylase 1)
- NKTR (natural killer cell triggering receptor)
- PPM1B (protein phosphatase, Mg2+/Mn2+ dependent 1B)
- GALNTL6 (polypeptide N-acetylgalactosaminyltransferase like 6)
- THOC1 (THO complex subunit 1)
- CBFA2T2 (CBFA2/RUNX1 partner transcriptional co-repressor 2)
- NUCKS1 (nuclear casein kinase and cyclin dependent kinase substrate 1)
- SRGAP1 (SLIT-ROBO Rho GTPase activating protein 1)
- SLC38A1 (solute carrier family 38 member 1)
- CNNM2 (cyclin and CBS domain divalent metal cation transport mediator 2)
- TAS2R14 (taste 2 receptor member 14)
- HMGB2 (high mobility group box 2)
- KDM5B (lysine demethylase 5B)
- RPS25 (ribosomal protein S25)
- SCD (stearoyl-CoA desaturase)
- R3HDM1 (R3H domain containing 1)
- EIF1 (eukaryotic translation initiation factor 1)
- TRERF1 (transcriptional regulating factor 1)
- GARS1 (glycyl-tRNA synthetase 1)
- SNX6 (sorting nexin 6)
- RPL36A (ribosomal protein L36a)
- YY1 (YY1 transcription factor)
- ARHGAP12 (Rho GTPase activating protein 12)
- RPS27A (ribosomal protein S27a)
- SGO2 (shugoshin 2)
- PARD6B (par-6 family cell polarity regulator beta)
- RPL37A (ribosomal protein L37a)
- FAF1 (Fas associated factor 1)
- SEMA3D (semaphorin 3D)
- GNAS (GNAS complex locus)
- CAVIN1 (caveolae associated protein 1)
- CNRIP1 (cannabinoid receptor interacting protein 1)
- SYT1 (synaptotagmin 1)
- CAMTA1 (calmodulin binding transcription activator 1)
- URI1 (URI1 prefoldin like chaperone)
- CDH4 (cadherin 4)
- COL1A2 (collagen type I alpha 2 chain)
- ATXN2 (ataxin 2)
- POGZ (pogo transposable element derived with ZNF domain)
- APOC1 (apolipoprotein C1)
- USP3 (ubiquitin specific peptidase 3)
- TFRC (transferrin receptor)
- SENP7 (SUMO specific peptidase 7)
- MACF1 (microtubule actin crosslinking factor 1)
- MDK (midkine)

Set: Alpelisib_NCI-H661
Alpelisib perturbation in NCI-H661 cell line (Tahoe Therapeutics)
